# COPS7A

Organism: Homo sapiens
Source: CM4AI KOLF21J CRISPRi Gene Perturbation Atlas, Harmonizome

Up-regulated genes (239):
ABCA8, ABCC9, ACOT12, ACOX2, ACTL6B, ADH1A, ADRA1A, ADRB1, ADTRP, ALB, ALG14, ALX1, AMN, ANXA9, AQP1, ARHGAP15, ARHGEF15, ARID3C, ASMT, ATOH7, AVP, BARHL1, BLNK, BOLA2, BTBD19,
C10orf67, C17orf113, C1orf115, C3orf80, CALCA, CARD6, CATSPER4, CBY2, CCDC154, CCDC38, CCL5, CCNA1, CCNB1, CD19, CDC14B, CDH20, CDHR3, CENPF, CFAP20, CFAP54, CHRNB4, CHRNG, CIMAP1B, CIMAP1D, CLEC12A,
CLEC5A, CMBL, CNOT8, CPA4, CSRP3, CUTA, CXXC1, CYP2A6, CYSRT1, DACT1, DBP, DDHD2, DMRT1, DNAAF8, DNMT3L, DRC1, DUSP29, EBI3, EDF1, EPO, ERVFRD-1, EVI5, EVPL, EVPLL, FAM120C,
FAM163A, FAM240C, FKBP1C, FOXR1, FRMD4A, GABRR1, GATA2, GJB4, GJB5, GLIPR1L1, GLRA3, GMFG, GNAT1, GOPC, GPR108, GPR12, GPRC5A, GRIA2, GRXCR1, GSC, H1-6, H2AC7, H4C12, HLA-DOB, HPD,
HRH4, HTRA3, IDO2, IL17REL, IL21R, INHA, IQCF1, ITGBL1, ITK, ITPRID1, KASH5, KCNA7, KCNJ1, KITLG, KLC1, KRABD1, KRT15, LAGE3, LANCL3, LCN12, LCNL1, LHX5, LOC128125822, LRRC63, LSP1,
LY6L, MELK, MFAP4, MS4A2, MS4A4E, MSGN1, MTTP, MYH7, N4BP2L2, NAV3, NDUFB10, NGB, NINJ1, NKX6-1, NOSIP, NTN5, NUDT9, NYAP2, OCSTAMP, OPRL1, OR2AG1, OR52I2, OR52L1, OR52N2, OR7D2,
OR8A1, OTOA, PAGE4, PAICS, PAX6, PCDHB11, PCDHGA11, PCDHGB5, PFKL, PIGV, PLPP2, PLVAP, PNPLA1, PON1, PPP1R3G, PRR18, PTGDR2, PVRIG, PXT1, RAB11A, RASSF10, RASSF6, RBP4, REG1A, RGPD1,
RGS11, RGS21, RSPH10B, S100A2, S100A3, S100A9, SAMD11, SAMD5, SCN2B, SCRIB, SCYL2, SERTM1, SH3TC1, SHISA8, SLC17A3, SLC22A10, SLC25A15, SLC25A41, SLC30A2, SLC35A1, SLC9C2, SLFN12L, SMCO3, SMIM22, SMIM31,
SMU1, SNX7, SOX1, SP7, SPMAP2, SPMAP2L, SPMIP1, SPO11, SRGN, SYCP2, TARM1, TAS2R46, TERB1, TGM4, THSD1, THSD8, THTPA, TKTL1, TLE6, TMPRSS15, TNFRSF9, TP53INP2, TPSB2, TRPM8, TSGA13,
TSPEAR, TTF2, TUBA3E, TUBB6, UNC45B, VIT, WASL, YIPF3, YIPF7, ZEB2, ZNF582, ZNF675, ZNF774, ZP1
